# CPC006 PL21 6H-wortmannin-10.0

Organism: Homo sapiens
Source: Enrichr library LINCS L1000 Chem Pert
Set type: genes differentially expressed after treatment with a drug or compound
Resource: https://clue.io/

Up-regulated or higher (101):
- AASS (aminoadipate-semialdehyde synthase)
- ABCB8 (ATP binding cassette subfamily B member 8)
- ABCD3 (ATP binding cassette subfamily D member 3)
- ADCYAP1 (adenylate cyclase activating polypeptide 1)
- AHNAK (AHNAK nucleoprotein)
- ANGPT2 (angiopoietin 2)
- ANKRA2 (ankyrin repeat family A member 2)
- APBB1 (amyloid beta precursor protein binding family B member 1)
- APEH (acylaminoacyl-peptide hydrolase)
- APOF (apolipoprotein F)
- ARIH1 (ariadne RBR E3 ubiquitin protein ligase 1)
- ARL3 (ARF like GTPase 3)
- ATP6V1E1 (ATPase H+ transporting V1 subunit E1)
- BABAM2 (BRISC and BRCA1 A complex member 2)
- BCAR3 (BCAR3 adaptor protein, NSP family member)
- BID (BH3 interacting domain death agonist)
- BIRC2 (baculoviral IAP repeat containing 2)
- C1orf35 (chromosome 1 open reading frame 35)
- CACNG4 (calcium voltage-gated channel auxiliary subunit gamma 4)
- CACNG5 (calcium voltage-gated channel auxiliary subunit gamma 5)
- CALU (calumenin)
- CAPN10 (calpain 10)
- CAPRIN1 (cell cycle associated protein 1)
- CAST (calpastatin)
- CAT (catalase)
- CBLL1 (Cbl proto-oncogene like 1)
- CCL25 (C-C motif chemokine ligand 25)
- CCND2 (cyclin D2)
- CDK6 (cyclin dependent kinase 6)
- CENPQ (centromere protein Q)
- CFH (complement factor H)
- CLDN15 (claudin 15)
- CLDN7 (claudin 7)
- CLEC4A (C-type lectin domain family 4 member A)
- CLIP1 (CAP-Gly domain containing linker protein 1)
- COL11A1 (collagen type XI alpha 1 chain)
- COLGALT2 (collagen beta(1-O)galactosyltransferase 2)
- COLQ (collagen like tail subunit of asymmetric acetylcholinesterase)
- COPZ2 (coat protein complex I subunit zeta 2)
- CRYZ (crystallin zeta)
- CSF3R (colony stimulating factor 3 receptor)
- CSNK1A1 (casein kinase 1 alpha 1)
- CSTF1 (cleavage stimulation factor subunit 1)
- CTNND2 (catenin delta 2)
- CTRB2 (chymotrypsinogen B2)
- CYP51A1 (cytochrome P450 family 51 subfamily A member 1)
- DIMT1 (DIM1 rRNA methyltransferase and ribosome maturation factor)
- DOP1A (DOP1 leucine zipper like protein A)
- DTL (denticleless E3 ubiquitin protein ligase adapter)
- DYRK2 (dual specificity tyrosine phosphorylation regulated kinase 2)
- EDEM2 (ER degradation enhancing alpha-mannosidase like protein 2)
- EI24 (EI24 autophagy associated transmembrane protein)
- ERAP1 (endoplasmic reticulum aminopeptidase 1)
- ERBIN (erbb2 interacting protein)
- ESR1 (estrogen receptor 1)
- FGFR3 (fibroblast growth factor receptor 3)
- FOXN3 (forkhead box N3)
- GAP43 (growth associated protein 43)
- GLRX (glutaredoxin)
- GTF2H2B (general transcription factor IIH subunit 2B (pseudogene))
- GTF2H3 (general transcription factor IIH subunit 3)
- HIGD1B (HIG1 hypoxia inducible domain family member 1B)
- HIGD2A (HIG1 hypoxia inducible domain family member 2A)
- HUS1 (HUS1 checkpoint clamp component)
- IER3 (immediate early response 3)
- IFI44L (interferon induced protein 44 like)
- IRS4 (insulin receptor substrate 4)
- JAG1 (jagged canonical Notch ligand 1)
- KDM4B (lysine demethylase 4B)
- KIRREL1 (kirre like nephrin family adhesion molecule 1)
- LONP2 (lon peptidase 2, peroxisomal)
- LSM14A (LSM14A mRNA processing body assembly factor)
- MMP1 (matrix metallopeptidase 1)
- NCK1 (NCK adaptor protein 1)
- NR0B1 (nuclear receptor subfamily 0 group B member 1)
- NR0B2 (nuclear receptor subfamily 0 group B member 2)
- NRP2 (neuropilin 2)
- NTRK2 (neurotrophic receptor tyrosine kinase 2)
- PAGR1 (PAXIP1 associated glutamate rich protein 1)
- PEX5L (peroxisomal biogenesis factor 5 like)
- PIP4K2C (phosphatidylinositol-5-phosphate 4-kinase type 2 gamma)
- PKP3 (plakophilin 3)
- PODXL (podocalyxin like)
- POU3F1 (POU class 3 homeobox 1)
- PPIA (peptidylprolyl isomerase A)
- PRR5 (proline rich 5)
- PRX (periaxin)
- RAD50 (RAD50 double strand break repair protein)
- RPA3 (replication protein A3)
- SHB (SH2 domain containing adaptor protein B)
- SKA1 (spindle and kinetochore associated complex subunit 1)
- SLC14A2 (solute carrier family 14 member 2)
- SMC1A (structural maintenance of chromosomes 1A)
- SMYD3 (SET and MYND domain containing 3)
- SNHG20 (small nucleolar RNA host gene 20)
- SORBS3 (sorbin and SH3 domain containing 3)
- SOX11 (SRY-box transcription factor 11)
- SPAG4 (sperm associated antigen 4)
- TAPBPL (TAP binding protein like)
- VAPB (VAMP associated protein B and C)
- WASHC3 (WASH complex subunit 3)

Down-regulated or lower (102):
SLC35F6, LHX1, SSBP2, TMPRSS3, GOSR2, XBP1, EXTL3, ETF1, RFC5, ADAM3A, AKR1B1, ADCK2, GABRR2, RNH1, GTSE1, TOX4, APOOL, DPY19L2P2, ECPAS, CNOT6, ALDH3A1, ASS1, SMNDC1, BATF, SLC27A3,
ALDH3A2, NRG1, JADE2, ALOX5AP, PTK2, CLPTM1, CALM1, CD320, RRP1B, HCN2, ITFG1, ADRB2, COG7, CHMP6, CAPN2, CORIN, ZSCAN2, SCRN1, GNA12, GNAS, ADCY2, ACAT1, KNOP1, HDAC6, CCL5,
CD7, FAM149B1, ZSWIM1, NAXD, GP2, NRF1, FKBP4, CHD7, AGGF1, COX5A, KCMF1, DPP6, CRX, ARHGAP11A, MACF1, DOCK9, ATP8B2, DSG2, EAF2, CMA1, CDK2, USP22, LAMA3, RXYLT1, ERLIN1,
ADGRE5, RAI14, MSH6, KRT31, NRAS, CACNB1, GID8, DOC2B, C6orf62, ILRUN, DNAJC9, CLSTN1, AMH, GH1, RMC1, CBFA2T2, NTRK2, CRIPT, COBLL1, SKIC2, ATP6V0C, HEMK1, ACAA1, EED, DNAJC4,
CA4, CCL18
